Gene list: LOXL2_DEPLETION_GDS4884_88_human_MDA-MB-231 cells
Species: Homo sapiens
Database: Harmonizome dataset GEO Signatures of Differentially Expressed Genes for Gene Perturbations
Study: GDS4884
Link: http://www.ncbi.nlm.nih.gov/geo/query/acc.cgi?acc=GDS4884
Set type: gene perturbation
Association: gene-gene associations by differential expression of gene A following perturbation of gene B
Measurement: gene expression by microarray

Increased expression (221):
B3GNT5 NDC80 QRSL1 PDZRN3 MND1 EPM2A ELF3 ARPC3 SERPINA10 PLEKHJ1 CFB GDF15 RIOK2 LGI3 YPEL4 LSR DZIP1L ADIPOR1 PLXNA1 MIR323A ASCL3 IMP3 SERPINF2 LIPN NUSAP1
KLRC4-KLRK1 DNAAF11 RRAGD PURA PLA2G10 CBLN3 TACC3 GNPDA1 TEX101 FRMPD3 ATP10B MKX FBXO28 ASF1B TNFAIP3 TSPAN13 SFRP1 POP7 DEPDC1 TCEANC INSIG1 TMEM186 MATCAP2 CCDC61 LOC100130156
GPC4 IRF1 CIRSR ID2 CDCA8 PPP1R16A FBXO16 GANAB FOXI2 SEPTIN6 ARPP19 ICAM5 MAL2 CCNB2 CDC25C OSGEP GPI UCN2 CENPA KIF25 CH25H USPL1 CMTM3 MMP15 HOOK1
FUT9 NAE1 LRRC37A11P OR6C75 SEMA4F RAC1 ASB13 KRTAP5-9 PIGW MGAT4B H4C3 ASB2 TXK ZNF165 SOCS7 SLC12A7 KCTD15 SNAPC4 CCDC33 SLC12A5 IL10RA DRC1 AMIGO1 TPO TTK
PRC1 H2AC17 R3HCC1 BEST3 MED27 LMO4 PRADC1 LRRC38 CERS3 INTU VPS4A MGMT GLRA4 TAC4 TUBA4B ADGRF1 CRLF2 SDC4 MARS1 KDM5A ROPN1L PIH1D2 RPS9 ARMC10 ACYP1
COX15 KIF2C SLCO4C1 ADAM28 PBK CCNA2 CDKN3 DNASE1L2 TSPAN6 RAPGEF6 SEL1L3 FAM3C PDE4A IFNG DNASE2 RLN1 NACAD RNA28S5 CXCL10 ARL6IP1 IFI30 MARVELD2 NPPC TCTN2 NCAPH
OPRD1 CCDC157 ZNF276 DLEU7 CXCL11 PLBD1 EPN1 SLC66A2 LOC100129476 TNFSF10 FOXM1 RARRES1 ASPM DHRS3 NEK2 GALR2 ACAD9 CENPF SLC45A3 H3C1 PLK1 CLDN4 CKS2 TM4SF19 AP1M2
SDK1 BANP TULP3 ZNF718 SYNGR3 DYNC1LI2 AFDN ANGEL2 TEC RAVER2 SPINT1 PCP4L1 SLCO3A1 SRP14 COX7C PTCHD1 LOC646903 TBX21 SNORD115-40 TNFRSF9 CEBPA-DT PAFAH1B1 BSCL2 PRKAR2A DUSP26
TC2N NUBP2 ATP6V1D RPL34-DT HMGB2 LINC02903 GRIN2C ZNF668 BIRC3 COL21A1 HCP5 LSM11 SLC6A8 SCN4B PANX1 FUBP1 RAD51AP1 CDK1 SCP2D1 KRTAP10-8 CIT

Decreased expression (253):
STAB1 TACR2 CHKA SNORD56B PDGFB TRPV3 ENTPD2 NUDT3 HOXD11 LIMCH1 OVCH2 MT1E CHST7 ANK2 SULT1A2 PPIL2 ZNRF1 PECAM1 TATDN2 TRA2A AMZ2 PDCD1LG2 AHNAK ADAMTS6 LRRC59
DSEL MAN2A1 PROCA1 GPR18 ITM2A MIR100 PHF13 PIGS YIPF1 WNT11 PLPP4 ITGA6 GNL3 MCTP2 NHERF2 ANOS1 DAB1 SLAIN1 RHEB DTNA NCAM2 RCN2 FARSB IFNK CLNS1A
DUSP1 FAF2 GUCA1C UBA1 EDN1 MIEF1 RASGRP1 GALNT1 LINC02145 FGF5 OR5P3 BLID BEX3 CCL11 ZC3HAV1 ASGR1 PLAT COQ5 CINP ACO1 LYPD5 MYOT KCTD19 MNX1 ITGB8
CAMK2G INPP5F OAS1 MIR29B1 PDE1C VRK2 CDC5L FOXP2 GCKR CIBAR2 PMP22 MT1A CCNH NRTN FLRT2 ARHGDIB DMBT1 NIPAL1 GMFB TOM1L1 FZD3 CHST11 PCAT4 SH3GL3 CALML6
NKIRAS1 BDP1 SNORA14A NEGR1 EML1 CD274 CEP63 PRDM14 PPFIA2 MIR125B1 SLC30A8 CFHR3 DPH6 PLAC8 THBS1 CNTN4 LOC401557 CAV1 FASTK DENND5B IMPDH2 HBEGF ACTR3C MIR181A2 USP49
CLDN23 KCNG2 CCDC92 MIRLET7A2 ANGPTL5 TMEM87B SCN5A EI24 BZW1 IL11 SAP30L FOLR2 PRXL2B RGS4 MAGI1 MIR503 BPIFA2 TNC TENM4 NAALADL1 ADAMTS12 RAB22A ZBTB4 RNF148 KRTAP20-4
ZFP42 LOXL2 TLR4 TNFSF15 CLTC-IT1 BICC1 CPA4 ANKRD1 DGKH LRIG2 MMP12 PAK2 MIR29A ZNF175 ANO10 FAT4 ZNF91 SLC7A1 SLC38A4 SLC16A7 PRKACB FZD10 METTL5 FRMD6 OSBPL11
HHIP ZNF10 MIR137HG VEPH1 CRACR2B CFAP251 PARG RBMS3 SLC35D4 DIAPH2 ARHGAP22 HSD17B11 P2RX1 CSRP1 FLJ41327 PARD6G NCKAP1 PCP2 PHACTR2 SERPINE1 DPY19L2P1 ACTR3 ALKBH7 CCN2 TIMM22
INHBA BDNF SYT1 MED20 SNCG TGFB2 BRD7 OR5P2 SSTR5-AS1 DIAPH2-AS1 CHORDC1 COL12A1 KDM4C PAFAH1B2 FLG2 ARIH2 SCN4A CRLS1 SEH1L GPN2 ELK3 AMZ2P1 EXTL2 AOX1 ULK2
CUZD1 LOC100133106 DSC2 FBXL15 GLRA3 DLX1 SELENBP1 PDGFC HERC2 NFE4 IL31RA YJU2B DPYSL2 CTNNAL1 PTPN12 WSB2 TTLL7 FAM171B CILK1 ZNF322 BCL7C SLCO4A1 EGR2 HEATR5A GNAQ
CCN1 TACC1 HARS1
